Organism: Homo sapiens
Source: Enrichr library Sciplex Drug Perturbation Signatures 2025
Set type: genes differentially expressed after treatment with a drug or compound
Resource: https://jaspar.elixir.no/

Up-regulated or higher (499):
UBTF, EEF2K, MTCL2, TUBGCP2, METTL8, MAP2K1, SIMC1, SLC39A10, HDAC8, RPS25, DBI, RAD51B, ACTR2, PERP, CMIP, CPSF3, TTC7A, KRT81, KRT8, TUBA1B, PRKDC, TIMM17B, ARFGEF1, PRRC2C, UGGT1,
DSG2, ZMYND11, FAM193A, ATL3, SMIM44, ALCAM, ATXN10, CUL1, LRP1B, EIF4B, TBCD, BPTF, PABPC1, PRKCI, KCTD3, GCFC2, YWHAZ, IL6ST, GALNT1, CEACAM6, EMSY, TMBIM6, LIMS1, PPP1CA, P4HA1,
CAMKMT, PA2G4, USP9X, SSB, FTH1, PIP4K2A, ANXA2, ACAD10, HACD3, PTOV1, JMJD1C, TENM3, CHST11, PPP2R5E, COL4A5, ALDH3A1, CLIP1, CD99L2, ANKRD17, CD81, POLR1A, ARHGAP11B, DDX50, EIF2AK2, CASP8AP2,
CANT1, RBMS1, RESF1, BUB1, SMARCC2, TK1, MARCKS, CSGALNACT1, AKIRIN1, RYBP, NUCKS1, TRIP12, VEZT, ADGRG6, KPNB1, NCBP1, AMIGO2, WASHC5, UQCC1, VRK2, YWHAB, PXDN, RBKS, HPS5, SLC1A5,
CENPK, LPIN1, CALU, CCND1, NAP1L1, FOXO3, CENPE, SEH1L, NLK, KIF20B, RCOR1, CHCHD2, VPS72, HSPG2, LTAP1, RNF103-CHMP3, PTPRA, FGD6, ANLN, ADAM10, SCD, SEC14L1, MMAB, PIBF1, RHEB,
TCF3, RPS9, IPO9, CEP112, MYO10, CCDC150, GMEB1, ITGB4, UBE2I, ROCK2, TANC1, GGNBP2, TRAPPC9, AQR, ANKLE2, CKAP5, JPT1, SMC4, SPATS2, NUBPL, NAT10, CLASP1, TOP2A, NRF1, ZFP36L1,
MED13L, FGG, GEN1, TTC23, BMPR2, LAPTM4B, TIMELESS, TFAP2A, SLC35F5, SPAST, DEPDC1B, RSRC2, SETX, H1-10, CAPN2, ECT2, SANBR, RBMX, PPP1R9A, NETO2, SET, LDLR, SNRNP200, HP1BP3, MAP4,
KAT6B, NUP155, MOSMO, TMPO, ICE1, TBC1D9, ZNF281, SLC7A11, SUCO, HOOK3, VCP, WDR82, MUC5AC, UBB, HDLBP, JAK1, NFIB, SURF4, PRR11, PCYT1A, ASTN2, HMMR, GOLGB1, AGTPBP1, UBR4,
PLEKHM3, NIPSNAP2, BMP6, ARMH3, HSDL2, SHMT2, POLR2B, GPR135, SERPINE1, CMSS1, H3-3B, VKORC1L1, GXYLT1, NT5C2, GCC2, USP22, ATG10, TNFAIP8, NRP2, RHOT1, KRT7, PTP4A1, CTBP2, PNKD, TMSB4X,
BRCA1, UBE2H, CRIM1, NOLC1, TAGLN2, TBL1XR1, FOXN2, RASSF3, FLNB, MBOAT7, USP37, KIF14, MAPK1, MELTF, STAT1, MBD4, PARP1, BIRC5, SSR2, RFX7, DST, TMTC2, ATL2, DLG5, NOL10,
FRK, COP1, PACS1, ASPM, SEC62, TP53, TTC17, HACD2, RAB27A, IQGAP1, EXOC4, LMO7, BSG, CLASRP, MGST1, ACSL3, XPO1, HIVEP1, RNF216, MTR, SMYD4, PANK2, CENPF, FOXJ3, SPOP,
DCBLD2, REPS1, GPRC5A, YWHAE, DNAJC7, CERS6, KDELR1, NQO1, TUBB, GSK3B, EEF1D, RABEP2, FADS2, IGF2R, GPC6, ABTB2, MACROH2A2, ZNF346, AHSA1, CCND3, KYNU, MYO19, RPL12, U2SURP, PPARA,
UQCRH, CLCF1, DGKD, HCFC1, ZWILCH, RPL26, IGF1R, UBXN4, FANCI, EIF5B, VCAN, DNAJC5, PPIB, INVS, NCAPD2, GBE1, UBC, RAB14, CPPED1, PSMD8, TRAF3, NUDT5, RPS15, MPRIP, TEAD1,
RACK1, PGAP1, POU2F1, RPS8, KMT2C, AKR1C3, TNPO3, ZC3H13, STAT6, S100A4, STAT5B, CCDC57, RPL23, MRFAP1, TAF3, RPL27, ANAPC7, ZNF562, PUM3, CDC123, LRIF1, KLHDC4, TNS3, KPNA2, TM2D1,
FAM171A1, SARS2, SUCLG2, PLEC, ARMC9, CD24, DLGAP5, NAMPT, GEMIN5, RAB40C, FANCC, GIT1, STT3A, TTLL10, RAB10, CEP128, MAML2, MYH9, BLM, STIL, GAPDH, RLF, TGOLN2, SMC3, FEZ2,
NOP56, DENND1A, ANO10, SBNO1, PPP2R5C, GPALPP1, TAF7, NEIL3, QARS1, IGSF1, CHLSN, STXBP4, SNRPA, MAN2C1, BRI3BP, TXN2, BRAF, RRBP1, UQCRC1, MYL6, FBXO11, NUP214, MSH2, FTL, ELAVL1,
SSH2, TRAM1, ARHGEF39, VDAC3, RPL32, PNO1, PHIP, RPL18, AFF1, STIP1, MGA, PPM1B, NXN, PLEKHA6, PCDH9, PTPN4, EXT1, GABRB3, ECPAS, RBBP8, ALDH1A1, RARB, RPS21, SYNE2, NRP1,
SOAT1, NAA25, HDAC3, KRT18, AKR1C2, CENPI, MINDY2, NAT8, TVP23B, CAMK2G, ATP6V0A1, NCOA2, EPB41L5, VPS13A, CNOT10, CENATAC, KIF23, DBF4B, SPTBN1, ANXA1, CCT6A, WDFY3, LARS1, PRIM2, PDCD6IP,
AAK1, SFXN1, NPM1, PHPT1, ATG7, CD2AP, RBM28, DLG1, SH3D19, APLP2, ARHGAP35, PON2, PHTF2, MSH3, YY1, AHNAK2, CASP2, RILPL1, LARP1, BRD3, LRP6, OTUD7B, PIK3C3, SHOC2, FXR1,
ZNF704, OFD1, FSTL3, TACC3, TMCC1, CSE1L, KIF5B, LSM14A, OSBPL9, GABPB1, CLTC, SCRN1, PALS2, HNRNPA1, DNM1, MKI67, KIF21A, B3GALNT2, RIPK2, PTK2, S100A10, SKP1, ACLY, CUEDC1

Down-regulated or lower (499):
CCDC91 R3HDM2 ACBD6 BIRC6 LONP2 NNMT CPLX2 ACTN1 DHX34 GPATCH8 ZNF331 YBX3 DDB1 SYT1 GRAMD1A SRSF4 ATXN1 PIP5K1A HIPK3 PUM1 MPG BTAF1 NUFIP2 ZNRF1 LRP5
REEP3 PRPF3 FAM117B RBM47 ANXA4 METTL16 PDE4B RBFOX3 DMXL1 LPP IQGAP2 INPP4A MTMR14 MTDH ERC2 SLC27A4 SKIL SQSTM1 AFAP1 NCOR2 SYNJ2 DNAAF9 SYNCRIP SRGAP1 PTER
TPI1 MUSK MLPH PROCR DUSP16 DAZAP2 TACC1 LATS1 ECHDC2 NR4A2 SREK1 MSI2 MDM4 ATP2A2 UNC5D LARP4 FOXP1 TMEM192 CUX1 GOLM2 PSMA1 SNX17 PPP1R21 PDZD8 CPEB2
PDGFD EIF4G3 AVL9 ABCC3 NFE2L1 LRCH1 ADAMTS10 UBASH3B LIN9 AGAP1 GOSR1 ANKRD27 NUP98 UBE3C SLC4A7 ZFHX3 PNKP ARHGAP42 PLCB4 DYRK1A SLC2A3 TAMM41 PHF14 SHC1 CP
RNF145 SNX5 THSD4 CCDC146 CYP24A1 WWTR1 GRB14 RAP1B TP63 PPP6R1 PCED1B FCHSD2 DNM2 RPL19 MRPL13 DFFA RABGAP1 MRPS34 ACTG1 HMGA1 DHX57 NPAS2 AEBP2 SLMAP EIF4G2
ANAPC5 SPATS2L DHRS3 ARID2 ZNF33A ARHGEF2 CATSPERB ABCC2 PHB1 THSD7A DHX36 VIM CEP170 SCN8A SLTM GOLGA4 GMDS PDE4D EPC1 RAB1A ITFG2 CFH TMEM39A ZP3 TPM4
CBL TRPM7 RPL15 SRPK1 PATJ DOCK5 EML4 RARRES1 PPA1 CPT1A ESYT2 CRTAC1 CNTNAP3B RPL27A FAM161A ZNF292 LYPLA1 ETNK1 KANTR EARS2 LRRFIP2 CTCF LRRK2 PLA2G4A MTCH2
ZFP36L2 FMNL2 GIGYF2 FOSL1 AKR1B10 GLG1 RHOA SPPL3 ARHGEF3 IFT43 ACBD5 SGMS1 FGA MCTP1 INSR FOXO1 PHF21A HDGF R3HCC1L BTBD9 PLEKHM1 GRAMD1B ERBIN DEAF1 SREBF1
DOCK10 CYSTM1 ETF1 MYSM1 CTSD CAB39 PIR ARHGAP26 PUM2 PDE8A CHD9 PLS3 EHBP1 DENND5B BICRAL SERPINB6 RHPN2 EEIG1 NRCAM GGT7 RAP1GAP2 YIPF4 THOC2 ABHD3 PEAK1
USP32 EXOC6B GAPVD1 ZNF770 NFAT5 RANBP17 ATE1 TMEM63A NRG1 CSTPP1 BAZ1B TBL1X SPSB1 KANK1 CHD1L EZR CACNA1D RSBN1L GPX2 SPNS1 RNF138 HKDC1 FUS LIMCH1 SLC17A5
LDLRAD4 ABCC4 FTO TNFSF15 DGKH PER2 MUC5B AKR1C1 SHLD1 TMEM41A TTC28 FCGBP DLGAP4 DOCK6 GCLM UGDH RPH3AL ZNF326 SFPQ AKAP9 KIAA1958 TNRC6A GALK2 MAD1L1 IRS1
BICC1 EAPP SNRNP70 MAP3K14 ABCC1 SMC6 ATOSA CNTN1 PAWR MARK3 VWA8 POC1B SUPT6H EPS8 CADM2 CTSB STAM2 ELP3 DDHD1 ANKS1A MIA2 ARRB1 TPM1 ABLIM1 OLA1
SLC20A1 RUFY2 IQCK UBE2E2 CLDN2 IRS2 RPL35 ALDH9A1 ST3GAL2 RALGAPB TUBD1 SLC22A3 IGFBP4 HIF1A KPNA6 UBL4A RBM6 ARID1A DOCK4 NR3C1 NSRP1 PRPF4 NOSTRIN LPGAT1 SLC6A6
PLD3 UBE4B HMGCS1 GRID1 PLOD2 TFPI FILIP1 NR1D2 ZNF148 TMOD3 ZNF518A MALT1 BTBD10 DNAH14 MAP1B GPCPD1 PTMA GNE FUT8 RC3H1 SOS1 ITGB1 CPEB4 TM9SF3 VTI1A
TCF7L2 PI4KA DHX37 PTGR1 TNFRSF1A EIF2S1 GOLPH3 THRB ZNF335 PHGDH PRKD3 GOLM1 CLIP4 KDM3B CA12 ITM2C BMPR1B TOP2B AOPEP LURAP1L MARF1 TBC1D8 FNDC3B IGBP1 SLC25A2
ST3GAL1 TM4SF20 RBM39 CEP85L UBE2D2 LRP11 AVEN TRIM14 PRKAR1B NFKB1 PBX1 PYGO1 DNASE1 TLK2 DOCK1 PTPN12 CEP95 HIP1 TPT1 WDFY1 KDM5B SNX27 NIPBL PLEKHA5 KLF12
SERPINA2 STRN3 P3H4 UNC13A MYO9A ANK3 NCOA3 CCNY FRMD3 TNFRSF10B PTPRK RBM33 PDE1C MTUS1 IPO7 UNC13B TTC39B R3HDM1 URB1 SND1 DEK SLC23A1 TACC2 LRPPRC GSPT1
LUC7L STK10 XRN1 ADAM17 KLHL42 CRTC1 CRLS1 LITAF ANTXR1 FBXL18 PPIA TCF12 ZNF609 MCM9 GTF2IRD2B SIPA1L3 CLIP2 SHANK2 TMEM131 PRKCA MAML3 DAPK1 HECW1 RPL29 MGLL
MBD5 DPF2 TSEN2 CBR4 USP25 SHMT1 PAFAH1B1 MON2 PKM GNAQ HEATR6 MYADM ZNF367 HSD17B12 RPTOR SRC SFXN5 PPFIA1 RORA TNRC6B HERC1 RFC4 SETBP1 SLC2A13 PLEKHG2
SESTD1 FCHO2 ARHGEF28 SENP6 LRMDA USP53 AKT3 PNPT1 OGA UBR5 ZBTB20 BOD1L1 PDXK SMAD2 SEPTIN9 NPC1 HECTD4 BCL2L1 ZSWIM6 PAPPA EVA1C AKAP13 EFNA5 ASH1L

Set: A549 PREDNISONE 10NM 24H
